Neuroblastoma Lines Thz531 Dmso GSE113314 1
Homo sapiens, Enrichr library RNAseq Automatic GEO Signatures Human

Study: GSE113314
Set type: genes differentially expressed between conditions of a GEO RNA-seq study

Up-regulated or higher (250):
ABCB5 AC005086.2 AC005281.1 AC012454.4 AC083899.1 ACAN ACSF3 ACVR1C ADAM11 ADAMTS14 ADORA2A AFF3 AGAP5 AGT ANKRD20A2P AP1G2 APOL2 ARHGEF3 ARRDC1 ASB11 ASGR1 ASIC1 ASXL3 ATOX1 ATP1A4
B4GAT1 BTG2 C1orf167 C1QTNF2 CABLES1 CACFD1 CAPN15 CARD11 CBLN1 CBR3 CCDC57 CCDC69 CCDC88B CCL2 CCL28 CD209 CD28 CD36 CDH15 CDKN1A CFAP74 CFAP92 CFLAR CLDN18 CMKLR2
CNNM1 COG1 CRTC1 CTB-50L17.14 CTD-2369P2.10 CTSW DAPP1 DDX19A DGKE DNAH2 DOT1L EGFL7 EIF4EBP3 ENTPD6 ERMP1 ERO1B FAM111A FBN1 FEZ1 FOXD4 FRZB FUCA1 FUT8 FXYD2 FYCO1
GALNT9 GAS6 GBX2 GIPR GNS GPC1 GPR173 GPR26 GRHL1 GTF2IRD1P1 H2BC13 H3C3 HAVCR2 HPCAL1 HPSE HSPA4L HYDIN ICAM1 IGDCC3 IKBKB IMPDH1 ITGA7 KCNC4 KCNG4 KCNH3
KCNH7 KCNJ12 KCNK6 KCP KCTD13 KLF9 KLHL30 KRT18P55 LAMC3 LGI3 LHFPL2 LIN28B LMBR1L LMTK1 LYLDT1 MAGED4 MAP7 MASP2 MGLL MGST1 MIP MLXIPL MPZL3 MST1L MTND4P30
MYO3B NBEAP1 NEURL1 NIBAN1 NKD2 NMNAT1 NPAS3 NR2F1 NYAP2 OLA1P3 P2RX5 P2RX7 P2RY11 PABPN1L PAK4 PANX2 PCDHA8 PDE4A PDE4C PER1 PGPEP1 PHKA1 PHLDA2 PIEZO1 PIK3CG
PINLYP PLCG2 PLD3 PLXNB2 POLRMT POM121 PON2 PPL PPP2R2C PRPF40B PRR5 PRSS40A PRTG PSD2 PSG5 PTPN7 PUDP RBFOX1 RCN1 REP15 RGMA RHBDL1 RP11-551L14.4 RP11-597D13.7 RP11-613M10.9
RP3-415N12.1 RP5-859M6.1 RPL41 RPL7P41 RPS15 RPS18 RPS6KA5 SBF2 SCAMP2 SCAP SCN1B SEMA6B SEPTIN5 SGIP1 SIX4 SLC16A10 SLC17A7 SLC30A2 SLC44A5 SLC47A1 SLC48A1 SLC9A7 SLCO4A1 SMARCD2 SORCS3
SPHK1 SPN SRPX SRRM3 ST6GALNAC6 STARD3 STAT5A STEAP1B STEAP3 STUB1 SUMO4 SYDE2 TAF6L TAPBP TBKBP1 TEKT2 TET1 TGFB3 TGFBR3 TLCD4 TLX3 TMC4 TMC6 TMEM120B TMEM132C
TMEM229B TMEM25 TMEM259 TNFSF14 TNK2 TNR TOP1MT TPGS1 TRAK2 TTC16 TTC39B TUBGCP6 UBA1 VARS2 VAV1 VEPH1 WFIKKN1 YWHAQP5 YY1AP1 ZBP1 ZNF211 ZNF385A ZNF586 ZNF621 ZNF835

Down-regulated or lower (250):
IDH1 ALG10B UBTD2 ACOT13 CASP8AP2 CEBPG MEX3D PRMT6 CLDN22 TTC32 C19orf25 FRG2B ARHGAP35 CTD-2124B8.2 DNAAF10 ZDHHC13 RP5-1028K7.3 SP5 PTMAP1 SEC23B XPOT RTL8B RP11-124L9.1 ANAPC10 LRRC69
EFEMP2 PSMD10 GUCD1 WASF1 RP11-366M4.2 ESD C6orf47 TAF2 NAGS BTBD6 SYNM THAP5 CDKL3 MFAP4 FMC1 FAM114A2 RAB5IF HNRNPH2 MYCT1 CTRL C8orf48 DAPK1 METTL5 NSL1 STX2
ANXA7 SNAI1 FAM227B TNFRSF19 FUNDC1 LIAT1 PCK2 TUBA1A THOC7 UHRF1 SPMIP4 MRPL1 MAGOHB KRCC1 FSCN1 SCD RMI2 OR7E126P METTL23 LIN54 ARMCX2 RWDD4 AP000866.1 ASF1A CENPU
HMG20A ALS2 COP1 KCNJ3 RRM2 RMI1 RP11-217O12.1 NDST2 SRD5A1 NUDT21 TTLL1 CENPS FAT4 FAHD1 RPL17P50 ZNF76 ERLIN2 SDE2 TAF5L ICE2 AKAP7 ABHD17B PIK3R4 ZNF606 ANKHD1-EIF4EBP3
SCYL3 ELAVL3 ZNF592 IFI16 TSLP FAM9B BCOR NDUFAF6 ZCWPW1 DRAXIN TP53TG3C RBM18 USP9Y CTD-3236F5.1 TRMT1L PEX7 C1orf74 CNPY4 LACTB2 NSMCE2 RNASEH1 PEX39 HNRNPA0 NOAZFP ZNF625-ZNF20
TPBGL DEMA1 TMEM260 TXNDC17 ETFBKMT CTNNAL1 TCEAL8 VBP1 BLOC1S4 BP-21264C1.1 NPM2 OSTF1 HMGCS1 MBLAC1 IFT81 TATDN1 RABGEF1 IDI1 POLI PIERCE1 MBIP SLC30A9 COQ5 FAM149B1 NOSIP
SUPT16H DDX28 NDUFS2 DCLRE1A PCDHB14 EID1 DYNLT2B NOX1 HARS2 BCDIN3D MARCHF5 RNF138 HPDL BUD13 KCTD11 RP11-347C12.1 SMNDC1 PLAUR GTF2H1 SLC25A24 TRAPPC8 MIS12 CAB39L GTF2H5 ULBP2
POLR1HASP GRPEL2 EID2 SLBP CSTF2T CCDC77 UBE2V2 RP11-266L9.4 TMEM267 XPC CHCHD3 ADH5 MOCS2 FZD1 FBXO5 GCHFR POT1 CDC6 DHX35 MMP24 SDHAF3 PROCR USPL1 IFT80 FAM89B
NDUFB3 SUV39H2 BRI3BP ARL6IP6 RP11-619A10.1 SST PPM1N DENND6A ZSCAN12 FBXL3 SCRN3 CDK12 GTF2B NRL TCEAL7 MSANTD3-TMEFF1 ZNF846 AGPAT1 RIOX1 INTS12 SMC6 COPZ2 RP11-113I24.1 MED30 MAGOH
B4GALNT1 SEPTIN10 KCTD5 TAFA5 PRIM1 NABP1 THAP9 KCTD8 ASNSD1 ARMCX4 CCDC90B LIN52 SRSF7 RAP2A HNRNPLL LARP7 INTS14 GUSBP5 RECQL NUDT2 RRM1 MAD2L1BP RRAGA SMIM30 WASHC3
